# 6hr allopurinol

Organism: Rattus norvegicus
Source: Enrichr library TG GATES 2020
Set type: genes differentially expressed in rat or human cells and tissues after a compound
Resource: https://toxico.nibiohn.go.jp/english/

Genes (41):
- Dtymk (deoxythymidylate kinase)
- Cyp4b1 (cytochrome P450, family 4, subfamily b, polypeptide 1)
- Prdm4 (PR/SET domain 4)
- Dact1 (dishevelled-binding antagonist of beta-catenin 1)
- LOC102555400
- Mecom (MDS1 and EVI1 complex locus)
- Fabp7 (fatty acid binding protein 7)
- Foxo3 (forkhead box O3)
- Cpne8 (copine 8)
- Klf11 (KLF transcription factor 11)
- Il1r1 (interleukin 1 receptor type 1)
- Nr3c2 (nuclear receptor subfamily 3, group C, member 2)
- Nos1ap (nitric oxide synthase 1 adaptor protein)
- Znrf1 (zinc and ring finger 1)
- Nfia (nuclear factor I/A)
- Il7 (interleukin 7)
- Slc41a1 (solute carrier family 41 member 1)
- Gfap (glial fibrillary acidic protein)
- Unc5cl (unc-5 family C-terminal like)
- Extl1 (exostosin-like glycosyltransferase 1)
- Klf12 (KLF transcription factor 12)
- Rnf169 (ring finger protein 169)
- Galnt1 (polypeptide N-acetylgalactosaminyltransferase 1)
- Zfp455l1 (zinc finger protein 455 like 1)
- Zfp467 (zinc finger protein 467)
- Afap1l2 (actin filament associated protein 1-like 2)
- Asrgl1 (asparaginase and isoaspartyl peptidase 1)
- Stat3 (signal transducer and activator of transcription 3)
- Mest (mesoderm specific transcript)
- Rgs16 (regulator of G-protein signaling 16)
- Spg7 (SPG7 matrix AAA peptidase subunit, paraplegin)
- Nedd9 (neural precursor cell expressed, developmentally down-regulated 9)
- Cdkn3 (cyclin-dependent kinase inhibitor 3)
- Trim14 (tripartite motif-containing 14)
- Lyst (lysosomal trafficking regulator)
- Tacc3 (transforming, acidic coiled-coil containing protein 3)
- Rnf8 (ring finger protein 8)
- Knstrn (kinetochore-localized astrin/SPAG5 binding protein)
- RT1-CE5 (RT1 class I, locus CE5)
- Cd44 (CD44 molecule)
- LILRB4A
